Organism: Homo sapiens
Source: Harmonizome dataset DeepCoverMOA Drug Mechanisms of Action
Set type: drug perturbation
Association: gene-small molecule associations by differential expression of gene following small molecule perturbation
Measurement: protein expression by mass spectrometry

High expression (99):
- DHRS2 (dehydrogenase/reductase 2)
- NGFR (nerve growth factor receptor)
- NCAM1 (neural cell adhesion molecule 1)
- VGF (VGF nerve growth factor inducible)
- CRISPLD2 (cysteine rich secretory protein LCCL domain containing 2)
- AKR1C3 (aldo-keto reductase family 1 member C3)
- ABCB1 (ATP binding cassette subfamily B member 1)
- PAG1 (phosphoprotein membrane anchor with glycosphingolipid microdomains 1)
- PEG10 (paternally expressed 10)
- CRYM (crystallin mu)
- CA8 (carbonic anhydrase 8 (inactive))
- MAP2 (microtubule associated protein 2)
- ANGPTL4 (angiopoietin like 4)
- CCN3 (cellular communication network factor 3)
- SYN1 (synapsin I)
- PTGS1 (prostaglandin-endoperoxide synthase 1)
- HPCAL4 (hippocalcin like 4)
- CORO1A (coronin 1A)
- SORBS1 (sorbin and SH3 domain containing 1)
- KIAA0513 (KIAA0513)
- NOVA1 (NOVA alternative splicing regulator 1)
- EPPK1 (epiplakin 1)
- CCND3 (cyclin D3)
- PPP1R14C (protein phosphatase 1 regulatory inhibitor subunit 14C)
- STX1A (syntaxin 1A)
- POF1B (POF1B actin binding protein)
- AZGP1 (alpha-2-glycoprotein 1, zinc-binding)
- DNAH12 (dynein axonemal heavy chain 12)
- PALM3 (paralemmin 3)
- MIDN (midnolin)
- ESPN (espin)
- MLF1 (myeloid leukemia factor 1)
- ARG2 (arginase 2)
- HLA-F (major histocompatibility complex, class I, F)
- CCN2 (cellular communication network factor 2)
- CPA4 (carboxypeptidase A4)
- REEP1 (receptor accessory protein 1)
- IQGAP2 (IQ motif containing GTPase activating protein 2)
- MT1X (metallothionein 1X)
- PDE2A (phosphodiesterase 2A)
- DEPDC7 (DEP domain containing 7)
- CCDC170 (coiled-coil domain containing 170)
- NES (nestin)
- KIF5C (kinesin family member 5C)
- CLU (clusterin)
- CSRP2 (cysteine and glycine rich protein 2)
- BAIAP3 (BAI1 associated protein 3)
- GCH1 (GTP cyclohydrolase 1)
- SERPINI1 (serpin family I member 1)
- ABAT (4-aminobutyrate aminotransferase)
- CDON (cell adhesion associated, oncogene regulated)
- LTBP1 (latent transforming growth factor beta binding protein 1)
- LMCD1 (LIM and cysteine rich domains 1)
- TRIM29 (tripartite motif containing 29)
- GLDC (glycine decarboxylase)
- SEMA3C (semaphorin 3C)
- MT2A (metallothionein 2A)
- TPPP (tubulin polymerization promoting protein)
- APBB1 (amyloid beta precursor protein binding family B member 1)
- CLGN (calmegin)
- CDKN1A (cyclin dependent kinase inhibitor 1A)
- TGM2 (transglutaminase 2)
- GEM (GTP binding protein overexpressed in skeletal muscle)
- RAB6B (RAB6B, member RAS oncogene family)
- CR2 (complement C3d receptor 2)
- LANCL3 (LanC like family member 3)
- MICB (MHC class I polypeptide-related sequence B)
- NOVA2 (NOVA alternative splicing regulator 2)
- COBL (cordon-bleu WH2 repeat protein)
- RASGRP2 (RAS guanyl releasing protein 2)
- TIMP2 (TIMP metallopeptidase inhibitor 2)
- JUN (Jun proto-oncogene, AP-1 transcription factor subunit)
- CYB5A (cytochrome b5 type A)
- L1CAM (L1 cell adhesion molecule)
- ARHGDIB (Rho GDP dissociation inhibitor beta)
- MISP3 (MISP family member 3)
- DPYSL2 (dihydropyrimidinase like 2)
- TGFBR3 (transforming growth factor beta receptor 3)
- PLOD2 (procollagen-lysine,2-oxoglutarate 5-dioxygenase 2)
- GFPT2 (glutamine--fructose-6-phosphate transaminase 2)
- ENPP1 (ectonucleotide pyrophosphatase/phosphodiesterase 1)
- OASL (2'-5'-oligoadenylate synthetase like)
- BRD2 (bromodomain containing 2)
- STXBP1 (syntaxin binding protein 1)
- CCN1 (cellular communication network factor 1)
- GRHL1 (grainyhead like transcription factor 1)
- NFATC2 (nuclear factor of activated T cells 2)
- ZNF516 (zinc finger protein 516)
- SEPTIN3 (septin 3)
- CAMK1D (calcium/calmodulin dependent protein kinase ID)
- PRSS23 (serine protease 23)
- PPP2R3A (protein phosphatase 2 regulatory subunit B''alpha)
- MICA (MHC class I polypeptide-related sequence A)
- CEMIP2 (cell migration inducing hyaluronidase 2)
- NTN1 (netrin 1)
- SH3BGRL2 (SH3 domain binding glutamate rich protein like 2)
- CAPN5 (calpain 5)
- CXADR (CXADR cell adhesion molecule)
- DNAJB5 (DnaJ heat shock protein family (Hsp40) member B5)

Low expression (100):
PDE4B, KCNN4, LTBR, EREG, HOXB8, PLAU, IFIT3, TRIM7, NTSR1, TFAP4, ZNF518A, CYP24A1, NRIP1, MMP14, BRD7, PBRM1, PLD6, HOXB7, BCL9L, CCDC9B, UNG, KANSL1, SLC7A11, DDR1, ODAD2,
AXL, NEB, PPRC1, PHF19, ADGRG6, VCAN, HS6ST2, ATN1, IRS1, GLT8D1, ANO1, CHST3, ZIC2, TACSTD2, KEAP1, FIZ1, MROH6, HOXB4, PATZ1, ZBTB1, LTBP3, ZBTB38, ITPRID2, ARID2, SPAG7,
JADE2, RBBP8, ZBTB2, DUSP4, FOSL1, ZBTB20, CDCA7, SENP6, HS3ST1, KLK6, ELFN1, MAZ, BCL7B, RBM23, ALDH3B1, CCDC102A, WNT16, RELB, FOXM1, SACK1B, HMGA2, TFPI, MAP3K11, SOCS6, ESCO2,
APLP1, PTBP1, SEMA4C, ERRFI1, WDR76, NAGPA, LRP8, STAT6, HOXA7, TNFRSF12A, ITGB4, MCRS1, ZNF114, PAQR7, FBXW4, IL27RA, SERPINC1, FUT1, DTX3L, UBTF, CCNA2, ADGRF1, RNF141, EPC1, JAK3

Set: RG2833
Link: https://pubchem.ncbi.nlm.nih.gov/compound/56654642
